# GSE192689 0 V 3 RICIN MOUSE

Organism: Mus musculus
Source: Enrichr library RummaGEO DrugPerturbations 2025
Set type: genes differentially expressed after treatment with a drug or compound
Resource: https://rummageo.com/

Up-regulated or higher (533):
Abcc1, Abcg4, Abhd17c, Acod1, Acot9, Actr3, Actr8, Adgre1, Adora2b, Adss2, Ahr, Ak2, Alg9, Alpk2, Ampd3, Areg, Arf4, Arg2, Arl5c, Arl8a, Arln, Armcx4, Arpc2, Arpc3, Arpc5,
Asns, Atf3, Atf4, Atg3, Atp5f1b, Atp5f1c, Atp5pb, Atp6v1a, Atp6v1e1, Atp6v1f, Atp6v1h, Atxn2l, Atxn7l1, Batf, Bbip1, Bcl2l1, Bclaf3, Blzf1, Btla, Calr, Capza1, Carhsp1, Cars1, Cav1, Cbx4,
Ccdc59, Ccl17, Ccl22, Ccn1, Ccrl2, Cct2, Cd14, Cd200, Cd38, Cd40, Cd70, Cd81, Cd82, Cdc27, Cdc42ep1, Cdc42ep4, Cdyl, Cep43, Cept1, Cfdp1, Chac1, Chic2, Chm, Ciapin1, Clcn5,
Clec4e, Cln5, Clptm1l, Col4a2, Cops2, Cops5, Cox16, Cox17, Cox5a, Cox6c, Cox7b, Cox7c, Cr1l, Crtc2, Cs, Csf3, Csnk1a1, Csrnp1, Cst7, Cwc15, Cyp1b1, Cyp26b1, Dazap1, Dazap2, Dcaf12,
Dcaf13, Dcbld2, Dcn, Ddit4, Ddx49, Denr, Dgat1, Dhx40, Dlc1, Dlgap3, Dll4, Dlst, Dnajb6, Dnajc21, Dok7, Dusp1, Dusp14, Dusp3, Dusp4, Dynlt3, Ebi3, Ece1, Eea1, Eed, Eef1a1,
Eef1g, Ehd1, Eif2s1, Eif2s2, Eif3e, Eif4a1, Eif4e, Ell2, Eloc, Elp5, Emd, Emp2, Eprs1, Erp44, Etf1, Ets2, Ewsr1, Exoc5, F10, Fam107b, Fam131c, Fam167a, Fchsd2, Fgf23, Fip1l1,
Flnb, Fnip1, Fosl2, Furin, Gabarapl1, Gadd45a, Gata6, Gch1, Ghitm, Ginm1, Gmeb2, Gmnn, Gng4, Golph3, Gpr183, Gpr4, Gprc5a, Gtf2e2, Gtf2f1, Gtf2f2, Gtpbp4, Gypc, H3-3A, Hacd2, Hamp,
Hat1, Hax1, Hbegf, Hcar2, Hccs, Hcls1, Heyl, Hif1a, Hilpda, Hivep3, Hk2, Hnrnpd, Hpf1, Hsd17b11, Hspa1a, Hspa5, Idh3b, Ier3, Ifnar2, Ifrd1, Igf2bp2, Igsf8, Il10, Il12a, Il17ra,
Il1a, Il1b, Il1r2, Il1rn, Il2rg, Il33, Il6, Impdh1, Inhba, Ints12, Irak3, Isg15, Itgb8, Bri3, Jdp2, Junb, Katnbl1, Kcna3, Kcnf1, Lcp2, Dld, Leng1, Lif, Lims1, Litaf,
Lmo4, Lrp8, Lrrc59, Lrrc8d, Lrrfip2, Ltap1, Lypd3, Lypla1, Lztfl1, M6pr, Macroh2a1, Maff, Mafg, Mapk6, Mdh2, Med10, Med15, Med21, Mindy3, Mki67, Mllt11, Mlxipl, Mpp2, Mrpl21, Mrps14,
Msra, Mtch2, Mthfd2, Mtmr14, Mtnr1b, Mul1, Mxi1, Mydgf, Nap1l1, Napa, Nars1, Nbn, Ncoa5, Ndel1, Ndrg1, Ndufab1, Ndufb6, Ndufc1, Nectin2, Nfe2l2, Nfkbia, Nfkbib, Nfkbid, Nfkbie, Nfkbiz,
Nkapd1, Nlrp3, Nmd3, Nol7, Nos2, Nppc, Nr4a1, Nrdc, Nrros, Nsa2, Nsmce2, Nudt9, Nup50, Nup54, Nupr1, Oaf, Oaz1, Olr1, Optn, Or6f1, Osgin2, Osm, Pabpc1, Pabpn1, Palld,
Pals1, Pdpn, Pgm2l1, Pgrmc2, Phlda1, Phldb1, Pim3, Pkp4, Pla1a, Plat, Plek, Plgrkt, Plk4, Plpp3, Plppr4, Polb, Polr2c, Polr2g, Polr3d, Pop5, Pou2f2, Ppa1, Ppfia3, Ppfibp2, Ppp1r11,
Ppp1r13l, Ppp1r15a, Prag1, Prdm4, Prdx5, Prelid3b, Procr, Psma2, Psma3, Psma4, Psma5, Psma6, Psmb1, Psmb6, Psmb7, Psmc4, Psmc6, Psmd10, Psmd14, Psmd5, Psmd7, Psmd8, Ptbp1, Ptges, Ptgs2,
Ptp4a1, Ptpn2, Ptpn23, Ptx3, Pwp1, Pmp22, Rab20, Rab32, Rabggtb, Rad23b, Ralgds, Rap1b, Raph1, Rbm7, Rdh11, Retreg1, Rexo2, Rffl, Rfk, Rgl1, Rgs1, Rgs2, Rhoc, Rhof, Rhou,
Rilpl2, Riox2, Ripk2, Rnd1, Rpl15, Rpl22l1, Rpl3, Rpl9, Rps27a, Rps6ka2, Rusc2, Satb1, Sbds, Sde2, Sec11c, Sec13, Sec61b, Selenok, Sem1, Serinc1, Serinc3, Serpinb2, Serpine1, Aig1, Sh2b2,
Sh3bgrl, Sh3kbp1, Shisa3, Shisal2a, Sik1, Sin3b, Sipa1l2, Slc11a2, Slc15a3, Slc16a6, Slc25a3, Slc2a1, Slc2a6, Slc30a6, Slc31a1, Slc39a2, Slc3a2, Slc7a2, Slco3a1, Smad3, Smap1, Smndc1, Smox, Snai1, Snx16,
Snx18, Socs3, Sod2, Spata6, Spcs1, Spdl1, Sqstm1, Srfbp1, Srgn, Srp14, Ssr4, St3gal1, St3gal5, Stam, Stam2, Stap1, Stat5a, Stat5b, Stx4a, Sugt1, Surf4, Syne3, Synpo2, Tacr2, Taf1b,
Tagln2, Tank, Tbca, Tent5c, Tgif1, Tgm2, Thbs1, Ticam2, Timp1, Tiprl, Tjap1, Tlr1, Tlr2, Tm2d1, Tmed5, Tmem128, Tmem131, Tmem185b, Tmem208, Tmem243, Tmem39a, Tmsb10, Tnf, Tnfaip2, Tnfaip3,
Tnfaip8, Tnfrsf13b, Tnfrsf13c, Tnfrsf1b, Tnfsf15, Tnfsf4, Tnfsf9, Top1, Lcp1, Traf4, Trappc2l, Trappc3, Trem1, Trib3, Trp53inp2, Trpm4, Ttc9, Txn1, Txnl1, Txnrd1, U2af1, Uba6, Ube2b, Ube2d3, Ube2f,
Ube2j2, Ube2k, Ube2s, Ubxn4, Ufd1, Ugp2, Uqcrb, Uqcrfs1, Usp15, Usp16, Usp53, Vapa, Vasn, Vasp, Vbp1, Vdac3, Vps26a, Vps29, Vta1, Wnt10b, Yes1, Yipf4, Yju2, Zbtb21, Zc3h12a,
Zc3h15, Zcrb1, Zdhhc5, Zfand2a, Zfp598, Zhx2, Sp2, Zwint

Down-regulated or lower (786):
Xpo6, 6430548M08Rik, Bltp2, Eif4g1, St6gal1, Virma, Lrrc20, Osbpl5, Smarca4, Fech, Btbd9, Myo18a, Cep170b, Nfya, Map3k4, Ehmt2, Clec16a, Ndst2, Tlr9, Emilin1, Akt1, Anks1, Megf8, Plekhm2, P2ry1,
Tmcc3, Zfp652, Sbk1, Gpr160, Ppp1r21, Foxo3, Sipa1, Zkscan7, Mtmr4, Nol9, Sdc3, Hdac6, Tcf24, Kpna2, Pds5b, D2hgdh, Lrrc14, Kdm3b, Hexim1, Fut4, Fbxo10, Ppat, Mapk14, Sec16a, Ints9,
Exoc3l4, Mvb12b, Alg10, Usp49, Nup210, Rmnd5b, Gle1, Nlrp10, Fto, Tmcc2, Ctc1, Fam219b, Ltbp3, Ccdc93, Adar, Sec16b, Rps6ka4, Tcp11l1, L3mbtl2, Nbeal2, Nfatc2, Nf2, Pygb, Sfi1, Edc4,
Chd8, Acap3, Scrib, Fam168a, Nuak1, Zbtb40, Rgs3, Pde2a, Fem1a, Ptprf, Tamm41, Eif4enif1, Zfp787, Ift140, Tmie, Cx3cl1, Plec, Rpap1, Trim7, Cass4, Tecpr2, Gramd4, Habp4, Foxo4, Prdm11,
Vhl, Stk38, Ankhd1, Fzr1, Ppip5k1, Zfp12, Ncor2, Armc5, Ehmt1, Fam78a, Nipal3, Wdr7, Il18r1, Ift172, Pkn1, Ankrd13a, Mafb, Ero1b, Vsir, Gse1, Vars2, Wdr13, Ube3b, Tsc2, Castor2,
Cyb561a3, Mast3, Usp38, Rnf168, Nav1, Mxd4, Bltp3a, Arhgef7, Zfp770, Cchcr1, Ctdsp2, Isoc1, Marchf8, Zfp710, Gnpat, Togaram2, Ambra1, Zfp318, Ptpro, Ctdspl, Ppp1r13b, Zw10, Chst3, Zfp516, Gtf2ird2,
Topbp1, Kat2a, Mbd5, Tfdp1, Myo9b, Pofut1, Trim8, Mylk, Adi1, Aldh4a1, Dnmbp, Oxsm, Strn4, Prr12, Rnf169, Vps9d1, Ncapd2, Zbtb22, Hcfc1, Mrs2, Pank1, Cep164, Tnrc6c, Fbxl14, Mgat2,
Rere, Pik3cd, Tmem164, Ikbkg, Tox3, Trim28, Ralgps1, Ptpn7, Snx19, Nr2f6, Adck1, Rapgef1, Nelfb, Dnajb14, Cmtm6, Nek9, Dgcr2, Sipa1l3, Capn15, Pip4k2b, Acox1, Ttll12, Cyth3, Pdgfb, Plcg1,
Osbpl11, Ctdp1, Synrg, Ppp1r3e, Numa1, Raver1, Agap2, Heatr5a, Kctd2, Prr5l, Fam120a, Zkscan4, Bmf, Asb13, Racgap1, Zmym3, Dpp9, Psd, Tmem37, Hlcs, Polr3b, Dgcr8, Rnase12, Xpo5, Dock6,
Add1, Zer1, Bicral, Scn2b, Tmem276, Ampd2, Add3, Tspan14, Gtf3c1, Gemin5, Zfp704, Phrf1, Rps6ka1, Atf6, Ap1m2, Trim3, Anks6, Osbp, Ctcf, Senp1, Slc12a7, Arhgef1, Sorl1, Slc6a4, ZNF362,
Phlda3, Exoc2, Gpr157, Ube2q1, Ggta1, Rasl11b, Gpatch8, Socs5, Glg1, Ddi2, Med22, Rubcn, Pcnt, Tgfbrap1, Tti1, Snx30, Pbxip1, Mindy2, Cdk9, Top3a, Ppm1f, Eif2ak3, Zfyve26, Dido1, Ehbp1l1,
Pgam2, Ttc7, Ecd, Hp1bp3, Fam8a1, Adck5, Tmem19, Ctnnbip1, Cds2, Map7d1, Gba2, Rcan3, Srgap2, Gas2l1, Mbtps1, Amigo3, Purg, Trim14, Recql5, Fam3c, Greb1l, Vkorc1l1, Aplp2, Tmem127, Tfap4,
Klhl26, Thada, Mia3, Gbf1, Phf8, Spg11, Abl1, Sun2, Knop1, Tjp3, Trp53inp1, S1pr4, Arrdc1, Erlin2, Lfng, Chtf18, Zfp219, Fasn, Prpf8, Sae1, Cabin1, Klhl21, Pdpr, Dag1, Hipk2,
Spen, Dhx33, Abcd1, Lima1, Dclre1a, Tsen34, Tcof1, Wdr76, Usp48, Phf1, Ppp1r9b, Usp28, Zscan29, Chmp7, B4galt6, Fam53a, Pcnx3, Rhobtb2, Gtf3c4, Slx4, Paxip1, Mcm6, Btbd1, Phf20, Runx1,
Pik3cg, Ttc21b, Extl3, Tnk2, Ppfia4, Tnrc6b, Mtcl2, Sesn2, Sesn3, Myo7a, Slc43a2, Pde4a, Ext2, Il6st, Slc35g1, Cdk13, Ski, Skic2, Tbck, Invs, Adcy6, Ubn1, Cdc42bpb, Ncoa1, Cdc42se2, Itga6,
Sned1, Ralbp1, Nup93, Uggt1, Man1a2, Nacc2, Zdhhc8, Map2k5, Znrf2, Iffo1, Telo2, Rnf220, Kcnh3, Zswim9, Ncoa3, Iqce, Tns3, Klhl18, Ttc38, Dicer1, Ccny, C2cd3, Rfx7, Rbl2, Plod1,
C2cd5, Cdon, Usp35, Gna12, Smchd1, H6pd, Usp46, Spast, Vgll4, Rab7b, Mtmr1, Pip4p1, Mib2, Nup133, Inpp5f, Dstyk, Ints1, Taok3, Rgl2, ZNF251, Taok2, Galnt2, Smg5, Fxyd1, Ptpn9,
Rcc2, Mycl, Tjp2, Zfp24, Map3k11, Elk3, Tiam2, Mtor, Cic, Fkbp5, Ip6k1, Ndnf, Zfp41, Szt2, Syt11, Dpp8, Rmnd5a, Pacsin2, Crtap, Crocc, Crtc3, Mef2d, Fancg, Arfgef2, Ptchd1,
Elmod3, Fcsk, Inip, Dnajc16, Kmt5c, Prkacb, Plekhg1, Pprc1, Ppp1r3d, Arid3b, Klhl42, Dnaaf3, Zbtb7b, Eme2, Trak1, Apba1, Zbtb4, Mrgpre, Gpc1, Trerf1, Hip1, Gcn1, Fbxl17, Tysnd1, Nfatc1,
Myo9a, Gnb4, Dock8, Polrmt, Zswim8, Zmat3, Nfix, Amigo1, Xxylt1, P3h2, Rnf152, Grk6, Tbc1d14, Mppe1, Aco1, Cracr2a, Fbxo32, Twf2, Cd99l2, Lins1, Stk4, Dnajc3, Thtpa, Hectd4, Ston2,
Nid2, Fmo5, Nfic, Ulk2, Mideas, Cul7, Yy1, Xpo7, Wtip, Eif4ebp2, Arid1a, Tmcc1, Rab11fip3, Xpr1, Cysltr1, Clip2, Irx1, Mbnl1, Sh2b3, Snx8, Gcc1, Chst15, Myrip, Zfp319, Papolg,
Zfp217, Neurl4, Hmg20a, Fhip2b, Ap1g1, Plcl1, Klf13, Nrip1, Agl, Nol6, Zbtb42, Nos1ap, Pacsin1, Bahd1, Chst14, Mcm3ap, Dnmt1, Gcnt2, Zfp740, Ankrd46, Dars2, Tiam1, Zfp687, Elf1, Pde3b,
Prrc2a, Pald1, Patj, Cul9, Polh, Wdr6, Setdb1, Gda, Zfp865, Adra2a, Zfp592, Tbcd, Slc45a4, KIAA0040, Rap2b, Fbrsl1, Plekhg2, Pcdha6, Arhgap27, Usp27x, Baz1b, Fbxo21, Adam11, Casp9, Abcb10,
Inppl1, Zbtb33, Npr1, Pitpnm1, Pcyox1, Ctbp1, Zdhhc14, Myh10, S1pr2, Rnf123, Nt5e, Dctn1, Pomt2, Trrap, Brf1, Ints3, Msh6, 2510039O18Rik, Smarcd1, Kdm2b, Nisch, Zyg11b, Sertad3, Gpatch2, Gak,
Flii, Sufu, Asxl1, Smg6, Helb, Cant1, Pnpla6, Ankrd52, Dusp22, Rrm1, Mgat1, Uvrag, Slc38a10, Mrtfa, Peak1, Ppm1h, ZNF646, Xpc, Cbfa2t3, Cnot12, Atg2a, Pcif1, Large1, Chst7, Ermp1,
Syt6, Exd2, Tpcn1, Vav2, Kremen1, Ikzf1, Txndc5, Miga1, Prkar2b, Glyr1, Cxxc5, Lztr1, Fbxw8, Nlrx1, Fam53b, Fig4, Aak1, Slc22a23, Clasp1, Ubqln4, Tfeb, Shank2, Rpa1, Siae, Wiz,
Thoc3, Rnf103, Inpp5d, Smarcd2, Limd1, Orai2, Tmem154, Nin, Nsd2, Exog, Acot11, Git1, KIAA0930, Shpk, Tubgcp6, Esr1, Mdc1, Mlec, Gmip, Prkag2, Msl1, Kifap3, Sgpp1, Fgfr1, Setd7,
Cpsf1, Rab40c, Hsd17b4, Arap1, Ablim1, Tln1, Plekhm1, Lrrk1, Nudt16, Mcm2, Me2, Ripor1, Dgkz, Socs2, Fam217b, Abcg1, Srsf9, Tlk1, G3bp2, Yeats4, Ifnlr1, Gon4l, Slc27a3, Tmem64, Klhl5,
Sh2d3c, Scn4b, Epb41l1, Slc35b4, Arid1b, Fbxl19, Mecp2, Rbm15b, Tcf3, Dolpp1, Zc3h18, Cep250, Dcph1, Rasal3, Elmo2, Frmd8, ZNF782, Pias1, Mtmr3, KIAA0586, Tef, Brpf3, Zfp608, Pfkfb4, Slc35b2,
Afdn, Slc66a2, Cdk19, Pdss2, Rptor, Zc3h4, Zfp512b, Sec22c, Tep1, Tesk2, Kdm4b, Zfp128, Tyk2, Ccdc134, Pacs2, Pik3r4, Llgl1, Clstn1, Fnta, Cdc42se1, Cnnm3, Arhgef11, Pde4d, Acvr1b, Mlxip,
Pip5k1c, Fbxl18, Hacl2, Syne1, Ptk2, Lss, Ccnd1, Trappc12, Cluh, Zbtb14, Klhl22, Exd1, Arhgap9, Fryl, Kat14, Hps5, Urgcp, Stk38l, Svil, Pla2g15, Erc1, Timeless, Phkb, Tns1, Atf7ip,
Txnip, Sgsm2, Tmem268, Ttll4, Birc2, Ing4, Klhl20, Rad54l, Nhsl2, Cyp19a1

Study: GSE192689
